Gene list: CPC015 MCF7 6H-hexamethylquercetagetin-10.0
Species: Homo sapiens
Database: Enrichr library LINCS L1000 Chem Pert
Set type: genes differentially expressed after treatment with a drug or compound
Resource: https://clue.io/

Up-regulated or higher (24):
- NUBP2 (NUBP iron-sulfur cluster assembly factor 2, cytosolic)
- DPF2 (double PHD fingers 2)
- PRY (PTPN13 like Y-linked)
- IDH1 (isocitrate dehydrogenase (NADP(+)) 1)
- TRPM3 (transient receptor potential cation channel subfamily M member 3)
- IFT74 (intraflagellar transport 74)
- PPP1R14B (protein phosphatase 1 regulatory inhibitor subunit 14B)
- AFF1 (ALF transcription elongation factor 1)
- KHDRBS3 (KH RNA binding domain containing, signal transduction associated 3)
- CREB1 (cAMP responsive element binding protein 1)
- KRIT1 (KRIT1 ankyrin repeat containing)
- TCF21 (transcription factor 21)
- LETM1 (leucine zipper and EF-hand containing transmembrane protein 1)
- ANK1 (ankyrin 1)
- FTSJ1 (FtsJ RNA 2'-O-methyltransferase 1)
- ABCE1 (ATP binding cassette subfamily E member 1)
- GYS1 (glycogen synthase 1)
- H2BC8 (H2B clustered histone 8)
- SPICE1 (spindle and centriole associated protein 1)
- ECD (ecdysoneless cell cycle regulator)
- AQP1 (aquaporin 1 (Colton blood group))
- GOLGA2 (golgin A2)
- SIGLEC8 (sialic acid binding Ig like lectin 8)
- ATP6V0E1 (ATPase H+ transporting V0 subunit e1)

Down-regulated or lower (11):
ADRA2A, ANK2, ATP2A3, BBS4, CLDN11, CLTB, CTDP1, EPB41L2, EPHA7, NUDT21, TNFRSF21
